Organism: Homo sapiens
Source: CM4AI KOLF21J CRISPRi Gene Perturbation Atlas, Harmonizome

Up-regulated genes (263):
H4C12, IZUMO2, EHF, ARHGAP26, ZNF724, BAHCC1, WNT9B, MAFF, CFAP54, ZFP57, C17orf113, LRRC38, PLCXD3, VEGFD, AHNAK2, ACMSD, PIH1D2, TFAP2A, CD36, FGF14, KCNIP3, MS4A13, GJA3, C3orf52, OTOF,
CPO, GABRD, ANGPTL7, VTCN1, SIL1, TCEA3, POLR2J2, SHROOM1, SUSD2, FLI1, SLC35D3, CC2D2B, SEL1L2, TRHR, TMC3, UPK3A, SYTL4, CSF2RA, KCND1, ANXA13, TMPRSS11F, CD200R1, DNASE1L3, SSH2, TIGD2,
MAGEB17, PMP2, KLHL1, PTH2, PDGFRB, C7, AGBL4, BEST2, PNLIP, AGT, DOK7, MEF2C, CSNK2A2IP, ZMYND10, SPMIP1, RGCC, TMED6, ERAS, WDR91, THRSP, CCNL2, TMEM233, ARL9, GADL1, ANKRD62,
PIK3C2G, TMCO5A, CLTB, SYCP1, HSF4, SCNN1G, KLC3, PLIN1, STEAP4, MRGPRF, KCNQ4, LOC124904411, EHBP1L1, DIP2B, COX8C, KY, NPBWR1, GARIN1B, ACKR2, SGPP1, ETV7, JOSD2, KRTAP5-11, MEIS1, PCDHB13,
FHIP2B, SLC35D1, FGF21, NPPC, GP5, SLC13A5, SLC25A45, PLA2G5, FAM110D, MID2, NACAD, CAPN7, TRPA1, RHOXF2, HJV, LEP, PAPOLB, DLL1, TMEM165, ARR3, UCP3, ZNF831, UPK3BL2, OR52N1, VCX3B,
ELOVL2, GPR153, CYSRT1, DHH, GABRA6, GMFG, PACRG, GHDC, SLC2A3, GPR22, USF1, ECT2L, ITIH2, PLA2G2C, SLC7A3, ODAD1, SLC12A1, SLC17A8, CPA2, CLCNKB, TTLL13, ISLR2, ULK3, CFAP44, HEATR1,
CAMK2A, GABRA4, HIPK4, C16orf86, OR2AT4, CHD5, CCR3, TRPM7, CLIC2, NUP98, EMILIN1, MAGT1, ZCWPW1, CILP2, SULT2B1, FAM240C, CHRNA4, DBH, UPB1, CLK4, CUZD1, HRCT1, MOB3C, SMIM45, RGPD1,
MAMLD1, ST13, ZFAND5, SPRR2F, P2RX1, RABL2B, GATA6, CIMAP1B, TNN, UBE2L5, TMEM161B, RIBC1, FITM1, NME8, ANKRD7, MAPK14, TEX52, VAMP7, RASSF6, DNAJC25, MTNR1B, HCRTR2, ELANE, SYNE3, C4orf33,
UNCX, CD34, H3-7, SHOC1, CYP1B1, PTGDR, NAT16, PATL2, EMX2, NPY2R, ABHD1, SIGLEC10, TMEM255A, RASSF9, KCNH2, SMTNL1, GPR34, OVOL3, HLF, PRLR, CREG2, ZC2HC1B, GPR82, MTRF1, MFAP4,
MAGIX, CMPK2, TMEM182, ZNRD2, CD247, ALDH1L2, AZGP1, MYBPHL, CAPN6, GAB3, GRHL3, FGF20, SLC2A10, PNLDC1, ADAM7, ANKRD37, NHLRC4, NOXRED1, FCRL5, EID3, SEMA4F, DNAAF8, ART4, CABLES2, SLITRK1,
UFSP1, HAL, HTR1B, CFAP53, PGAP3, THBD, NPIPB8, HEPACAM, OSGIN1, FLOT2, KLHDC3, P4HA3, INSC

Silenced gene: WDR3
